LJP006 LNCAP 3H-gefitinib-10
Homo sapiens, Enrichr library LINCS L1000 Chem Pert

Set type: genes differentially expressed after treatment with a drug or compound
Resource: https://clue.io/

Up-regulated or higher (56):
ABHD6 ACTA2 ACTG2 AMIGO2 ANXA1 ANXA2 APOBEC3B AREG CAPN2 CCND2 CDKN2A CHAC1 CNN1 COL1A1 COL3A1 COL6A3 CX3CR1 CXCL12 CXCR4 DCN DDIT4 DDX3Y DNAJB4 EFEMP1 EIF1AY
EPAS1 FHL1 GGH HERPUD1 HLA-DQA1 HLA-DQB1 IGKC IGL JAG1 JCHAIN KDM5D KIF14 KRT18 KRT8 LGALS1 MYH11 NES NIBAN1 NMU POSTN SEL1L3 SLC3A2 SLC7A11 SLC7A5 SORD
SRGN SULF1 THBS2 TRIB3 TSC22D3 ZEB2

Down-regulated or lower (15):
CD40, CXCL13, CRISP3, GRB7, TSPYL5, FBXO21, ORM1, SDC2, RPS5, SNAP25, LTF, PBX3, TCFL5, CHN1, IDH2
